Organism: Homo sapiens
Source: Harmonizome dataset Carcinogenome Chemical Perturbation Carcinogenicity Signatures
Set type: small molecule perturbation
Association: gene-small molecule perturbation associations by differential expression of gene following small molecule perturbation
Measurement: gene expression by L1000 assay

Increased expression (27):
- PROS1 (protein S)
- RRAGA (Ras related GTP binding A)
- CRTAP (cartilage associated protein)
- STIMATE (STIM activating enhancer)
- MLLT11 (MLLT11 transcription factor 7 cofactor)
- KCNK1 (potassium two pore domain channel subfamily K member 1)
- NR1H2 (nuclear receptor subfamily 1 group H member 2)
- CHMP6 (charged multivesicular body protein 6)
- RRS1 (regulator of ribosome synthesis 1)
- ADAT1 (adenosine deaminase tRNA specific 1)
- ST3GAL5 (ST3 beta-galactoside alpha-2,3-sialyltransferase 5)
- NUDT9 (nudix hydrolase 9)
- GPER1 (G protein-coupled estrogen receptor 1)
- IKZF1 (IKAROS family zinc finger 1)
- SSBP2 (single stranded DNA binding protein 2)
- CD40 (CD40 molecule)
- MAP7 (microtubule associated protein 7)
- FRAT1 (FRAT regulator of Wnt signaling pathway 1)
- NUP133 (nucleoporin 133)
- TCFL5 (transcription factor like 5)
- PRKCQ (protein kinase C theta)
- TCTA (T cell leukemia translocation altered)
- CXCL9 (C-X-C motif chemokine ligand 9)
- MCUR1 (mitochondrial calcium uniporter regulator 1)
- AGBL5 (AGBL carboxypeptidase 5)
- JADE2 (jade family PHD finger 2)
- TLR4 (toll like receptor 4)

Decreased expression (23):
CASP7 OXA1L TRIB3 TARBP1 TNIP1 ZNF586 TRAP1 LDHD PCNA GNAS MAPK13 GDF15 PPP2R5E NUP85 DCK C2CD5 ATP6V1D AKAP8 CASP3 CERS6 RBM15 FBXL12 USP21

Gene list: CRCGN013_HEPG2_24H:B12
tamoxifen 0.64 um perturbation at 24 h in HEPG2 (Carcinogenome)
